Organism: Homo sapiens
Source: CM4AI KOLF21J CRISPRi Gene Perturbation Atlas, Harmonizome

Up-regulated genes (173):
ABCA10, ABCC11, ABRA, ABTB1, ACY3, ADIPOR2, ALDH3B1, ANGPTL5, APOA5, ARID3C, ARL17B, ART1, ASB9, ASCL3, ATF5, ATP2B3, AVPR1A, BDKRB1, BMAL2, BSX, BTNL8, C10orf90, C1orf141, CALCA, CALHM1,
CASQ2, CATSPER3, CCNO, CD34, CDK5R2, CER1, CHIT1, CLDN2, CLEC14A, CLEC1A, CRAMP1, DAO, DBNDD1, DCAF8L2, DEFB124, DENR, DERPC, DHX57, DMRTC1, DMRTC1B, DNAAF8, DNAJC30, DNASE1L3, DRC7, EGFLAM,
EPHA3, EXOC1L, FAIM2, FAM177B, FAM234B, FAM90A12, FAM90A26, FNDC8, FOXM1, GARIN6, GCM1, GCNT2, GDF10, GDF7, GFRAL, GK3, GMPPB, GNPAT, GPR12, GPR142, GPR4, GRP, GSC2, HAMP, HBG2,
HLA-DQA2, HLA-DQB2, HRC, HSPA6, HSPB9, HTR2A, IGFL2, IL1RN, INHA, INHBB, ITGAD, KHDC3L, KRT28, LIF, LOC128125816, LRTM3, MAGEA10, MAGEE2, MAP1S, MC5R, MED1, MINDY4B, MIOX, MMP10, MPO,
MRC1, MS4A3, MT3, MTX2, MUC17, MYL4, MYOM2, NAA11, NAIF1, NAPSA, NBPF11, NDRG1, NEUROD2, NKX2-5, NPBWR1, NPIPB5, OAS2, OIT3, ONECUT3, OR2L5, OR51A7, OR52E5, OR6J1, OTOS, PARP15,
PATE2, PCDH15, PCDHB11, PDLIM2, PF4V1, PGC, PI16, PLA2G4E, POSTN, PRDM16, PRH2, PRKAG3, PRSS41, QTRT1, RBM39, RPL30, RRAD, RRBP1, RSPH4A, S100A11, SCNN1B, SECTM1, SELL, SEPTIN14, SEPTIN2,
SERPINA12, SLC26A4, SLC45A3, SLC5A7, SLC6A4, SLX1B, SP7, SPATA6L, SRPX2, TCF23, TDO2, TOPAZ1, TRIM23, TSPAN32, TUBA3E, UTS2R, ZKSCAN1, ZMYND10, ZNF280C, ZNF783, ZNF808, ZNF99, ZSCAN4

Silenced gene: KIAA0040
